Organism: Homo sapiens
Source: CM4AI KOLF21J CRISPRi Gene Perturbation Atlas, Harmonizome

Up-regulated genes (289):
AARD, ACRBP, ACTA1, ACTG2, ADAM29, ADAMTS12, ADAMTS4, ADAMTSL3, ALG5, ALKAL1, ALOX12B, ALOX5, AMN, ANKRD6, ANKRD63, ARRB2, ARRDC2, ASIC1, ATP10B, B4GALNT3, BAHCC1, BBS12, BCL2L15, BCORL1, BTN3A2,
C10orf95, C13orf46, C14orf39, C20orf203, C6orf58, CACNA1G, CBFA2T3, CBLN1, CBR3, CBX8, CC2D2B, CCDC160, CCDC177, CCDC198, CD248, CD4, CD86, CDH22, CDH26, CDHR1, CDIN1, CFAP100, CFAP58, CFAP70, CFAP96,
CFP, CHST11, CIC, CLCN7, CLDN23, CNBD2, CNR1, CNTN6, CNTNAP5, CRHR2, CRIP1, CRIP2, CTXN2, CXCL13, CYB5R1, CYB5R5, CYP1B1, CYP2C19, CYP2F1, CYP7B1, CYRIB, DACT2, DCAF12L1, DDX51, DEPP1,
DERL3, DHDH, DMRT1, DNAI2, DNAJB2, DPY19L2, DUSP29, EIF4A1, EOLA1, ERICH6B, F3, FAM151B, FAM50B, FBXO43, FDXACB1, FGF9, FNDC8, FOSB, FOXB1, GABRA1, GAS1, GCNT7, GJD3, GNAT2, GPA33,
GPRASP1, GPX2, GRAMD1C, GRHL1, GRIN2C, GTF2H3, H2BC10, HCK, HILPDA, HLA-DMB, HPSE, HSD17B8, HTR1E, HTR3A, IFIT1, IGFBP1, INO80B, IZUMO2, KANK4, KCNB2, KCNH1, KCNJ10, KCNJ14, KCNJ2, KCNJ3,
KCNQ4, KLHL1, KRT222, KRTAP12-1, KTI12, LBHD1, LCT, LDHC, LIMCH1, LRATD1, LRRC45, LRRC56, LRRC61, LRRC75B, LRRN2, LY6G6C, LY96, LYG1, LYSMD2, MAMDC4, MAOB, MAP1A, MAT1A, MBD2, MBD3L3,
MBLAC1, MBLAC2, MCOLN3, MDH1B, ME3, MEPCE, MFSD6L, MINAR2, MINDY3, MISP3, MLIP, MROH6, MXRA5, MYH3, MYL5, MYL7, MYO15A, NBPF20, NCF2, NCR1, NDUFA3, NECAB3, NECTIN3, NELL1, NGFR,
NIBAN3, NOD2, NOTCH2NLA, NOXA1, NPIPA5, NPM1, NPPA, NT5E, NUMB, OLAH, OTOGL, PCDHA9, PCDHGA7, PDE2A, PDLIM4, PFKFB1, PHOSPHO2, PI4K2B, PLEKHN1, PLK2, PNMT, POPDC3, POU3F4, PPP1R42, PRSS55,
PSORS1C1, PTGDS, PTGES, PTK6, RAG2, RASD1, RASEF, RBPJL, RELT, RGPD5, RHCE, RLN1, RNASE9, RNASEH2A, RSPO2, SAP18, SART3, SCG2, SCUBE3, SERF1A, SERPINA12, SIX1, SLC25A28, SLC25A30, SLC5A5,
SLC60A1, SLC7A10, SLC7A14, SLCO2B1, SMKR1, SMURF2, SNX22, SOX10, SOX2, SP100, SPAM1, SPATA22, SSTR1, ST6GALNAC1, STARD5, SULT2B1, SV2B, SYP, TENT5D, TFPI, THEM5, THSD1, TKTL1, TMBIM1, TMC3,
TMEM190, TMEM233, TMEM234, TMEM70, TMIGD2, TMPPE, TMX3, TRAF3, TRAM1L1, TRMT2A, TTBK1, TTC16, TTLL2, TUBB1, TUBB8, TULP2, UBE2D1, UCP3, UNC13C, UNC5A, UNC5CL, UPK3A, USP25, UXS1, VIL1,
WDR49, WNT3, XDH, ZBBX, ZEB1, ZNF256, ZNF287, ZNF343, ZNF441, ZNF596, ZNF630, ZNF726, ZSCAN22, ZSWIM3

Silenced gene: MARCHF6
